Organism: Homo sapiens
Source: Harmonizome dataset LINCS L1000 CMAP CRISPR Knockout Consensus Signatures
Set type: gene perturbation
Association: gene-gene associations by differential expression of gene A following perturbation of gene B
Measurement: gene expression by L1000 assay

Increased expression (250):
HS2ST1, CHAC1, CXCL8, JAG1, SPRED2, IL1R1, DKK1, ROBO1, AMIGO2, DDAH1, POSTN, ANXA1, GOLGA8A, NT5E, SERPINE2, KYNU, IKBKE, SGK1, COL1A2, KRT19, CCL20, CLEC2B, MMP7, BIK, SCGB2A1,
CP, TNFAIP3, SDCBP, HDAC9, DMD, IGF2BP3, CEMIP, ACTG2, PLXNA1, FGA, KRT15, TKTL1, LXN, FGG, NEDD9, GALC, THBS2, MXRA5, IRS2, RCBTB2, COL15A1, HSPH1, QPCT, CRISP3, LGR5,
CMAHP, MLPH, CES1, PTK2, FGB, C3, HSPA6, SNAI2, RGCC, SOAT1, PLAU, VNN1, OFD1, ADAM9, EVI5, CXCL1, GDF15, GSDME, ALCAM, PTBP2, PEG10, ADM, SCGB1D2, ACSL4, INHBA,
AKR1C2, SWAP70, SORBS2, PLCXD1, CD46, ITGAV, AZGP1, PRKACB, PIP, VAMP1, PPFIA1, RTN3, TCIRG1, CYTH1, FN1, CADM1, ADGRG2, NCAM1, CTH, PTGER4, LCK, MICB, CRIP1, RARRES1, ITGA5,
NR2F1, PRAME, BTBD3, PDGFRA, LIMS1, SKAP2, SLCO3A1, PARP8, SLC7A5, CYP1B1, HMGCS1, CCN2, CD40, IMPA1, EMP1, COL5A2, APOB, FADS3, ALDH3A2, KDM6A, IGFBP1, HSPA1A, NAV3, STS, TRIB1,
ANKRD10, ALB, AHSG, TFPI, NID2, TIPARP, HSD17B12, TOX, LEF1, IDH1, CAMK2N1, SULF1, MBNL2, PCNX4, PTPRM, ACSL3, CDC42EP3, ANKRD36, ARNT2, COL6A3, ASPH, SLC38A6, DUSP10, CD69, ABLIM1,
APBA2, H2BC12, EFR3A, TARDBP, DOCK4, CD83, SAMD4A, FTH1, IRAG2, ZFPM2, BACH2, GABBR1, PAPSS2, RTCA, NPTN, NBPF10, VPS13B, PHIP, GUCY2C, EFHC1, FCGBP, COG7, TLR4, SNAP23, CTSL,
LAMB3, FHOD3, IRS1, CDKN1A, PIR, CHI3L1, IFRD1, MFSD1, JMJD1C, MICALL2, GOLGA8H, GLA, LRP4, ING2, ZNHIT6, CTSA, ATXN10, A2M, SRSF11, HIBCH, HGSNAT, BPIFA1, TAGLN, ASNS, PRKAR2B,
COL9A3, DNAJB2, DHRS9, DDR2, JAK1, SPAG1, TMX4, TMEM135, TRAF5, DEGS1, PBX3, MUC5B, ADARB1, ZFP36L1, PXN, WDR47, TUBB2A, SMS, NUAK1, TSC22D1, PCP4, NXF1, H2BC5, TMEM131, MAGEA3,
MPDZ, DNAJA1, LTBP1, YPEL5, ZBTB10, SUCO, SPRY2, GSDMB, LRP12, CAPRIN2, TPST2, DNM1L, ACTR3, MCFD2, RPGR, HSPA12A, SSX1, INHBB, CFH, LGR4, BGN, ZDHHC17, PAPSS1, SLC25A14, ALG13

Decreased expression (249):
FIS1, CA2, CXCL14, XPO7, S100A9, DNAJA3, S100A8, PRDX2, HBB, ACTB, CRABP2, RPL36, SPRR1B, CXCL12, PRMT1, LCP1, SRC, RNASE1, STXBP2, HK1, MNDA, ESR1, H1-10, MAP7, LSP1,
PBK, CYB5A, RNF167, ADIRF, COX7B, S100A12, SPON1, AQP1, H1-0, RPL35, IMPDH2, AK4, ENPP2, JPT1, TPM4, TGFB3, VAMP8, HOPX, SPRR1A, PDLIM2, ALDOA, SSBP2, LGALS13, ASF1B, COPS7A,
FAM30A, STOM, GTF3A, IFRD2, MBL2, ERG, BBOX1, PI3, DYNLT1, PLK1, CST3, CASP2, RPL35A, GUCY1A1, NME4, RPS26, NHP2, SPINK5, KIF20A, ELOB, AP2M1, FCN1, NRN1, PLBD1, TPSAB1,
SSR4, CTSG, SNRPB, MALL, PDAP1, GNB2, ECHDC3, NDUFA7, MRPL17, LSM4, LAGE3, PAM16, BAG1, ATP5MF, RAD23A, PRSS8, GPX1, GUK1, HBD, FGFR3, TXNL4A, FKBP11, WDR82, PCLAF, ATP5MC2,
RNPS1, CCR2, SLC5A6, IMPA2, RPL39L, CYBA, OPHN1, RFC2, SERF2, TIMM8B, CNOT7, ACE2, GTF2I, RPS14P3, LST1, DAPK1, ARPP19, TENT5C, CD320, S100A7, SIAH2, IFITM2, CCNF, SELENOP, LSM2,
LAPTM5, UTRN, TACC3, REEP1, HMOX2, GET3, RPL26L1, GUSBP3, NDUFC1, CST7, MYL6B, C19orf53, AK1, UQCR11, CD93, TMPRSS11D, ELANE, RPP14, POLR1D, GSTP1, SST, DMTN, SPCS1, LSM3, SNRPD2,
HINT1, AP1S1, KLK7, RPL29, ATP5F1C, POLE2, SGCB, SNRPG, TMA7, CCNA2, FAM216A, GLTP, IFITM3, RPL26, TRIP6, STAP2, MXRA7, KRT16, LTF, FBP1, TFDP1, MAPKAP1, KLK11, S100A14, CALML3,
NHERF1, GATM, ACP5, UBXN7, EPB42, ASPA, SNX5, TFF1, ADH5, PGC, RMND1, RPL14, SLC75A1, TMPRSS11E, CHCHD2, ODAM, ESRP1, GANAB, KRT6B, TAF9B, KLK10, EXOSC5, AMZ2, MSRB2, PGF,
FOXD1, ATRAID, TNFRSF12A, IRF4, UBE2S, EMD, DCTN4, VAMP5, MRPS18B, SLC2A4RG, UBL4A, C1QTNF3, SORBS3, ZNF593, SNX11, SEMA4D, PRDX6, EHF, ARPC1A, CDC123, MST1, ABCA3, RPP38, ANXA6, LOX,
MECOM, PIN1, JUND, ECI1, RNASEH2A, ATP5F1D, NPR3, BTK, HMBS, DEFB1, UBE2E1, POLR2J2, CLU, SLC17A3, SEPHS1, MSC, RASA4, POMZP3, TLE5, SRSF1, PRRG4, DSG3, SORL1, RGS5

Gene set: ATAD2
ATPase family, AAA domain containing 2. A large family of ATPases has been described, whose key feature is that they share a conserved region of about 220 amino acids that contains an ATP-binding site. The proteins that belong to this family either contain one or two AAA (ATPases Associated with diverse cellular Activities) domains. AAA family proteins often perform chaperone-like functions that assist in the assembly, operation, or disassembly of protein complexes. The protein encoded by this gene contains two AAA domains, as well as a bromodomain. [provided by RefSeq, Jul 2008] (NCBI Entrez Gene Database, 29028)
Link: https://ncbi.nlm.nih.gov/gene/29028
